CPC013 MCF7 24H-BRD-K35961280-10.0
Homo sapiens, Enrichr library LINCS L1000 Chem Pert

Set type: genes differentially expressed after treatment with a drug or compound
Resource: https://clue.io/

Up-regulated or higher (25):
- ASAP2 (ArfGAP with SH3 domain, ankyrin repeat and PH domain 2)
- TDRD3 (tudor domain containing 3)
- NR0B2 (nuclear receptor subfamily 0 group B member 2)
- ZNF821 (zinc finger protein 821)
- SEC63 (SEC63 protein translocation regulator)
- TCP11L1 (t-complex 11 like 1)
- HSPA1L (heat shock protein family A (Hsp70) member 1 like)
- IMPG1 (interphotoreceptor matrix proteoglycan 1)
- ZNF10 (zinc finger protein 10)
- PLIN3 (perilipin 3)
- KIF22 (kinesin family member 22)
- ANKRA2 (ankyrin repeat family A member 2)
- PATJ (PATJ crumbs cell polarity complex component)
- PIN1P1 (peptidylprolyl cis/trans isomerase, NIMA-interacting 1 pseudogene 1)
- AKIRIN2-AS1
- POU3F2 (POU class 3 homeobox 2)
- MARS1 (methionyl-tRNA synthetase 1)
- CEP76 (centrosomal protein 76)
- ATXN2L (ataxin 2 like)
- PRPF18 (pre-mRNA processing factor 18)
- AASS (aminoadipate-semialdehyde synthase)
- NR0B1 (nuclear receptor subfamily 0 group B member 1)
- ATN1 (atrophin 1)
- AKR1A1 (aldo-keto reductase family 1 member A1)
- OAZ2 (ornithine decarboxylase antizyme 2)

Down-regulated or lower (21):
ARHGAP25, CASP2, CCDC33, CCL18, CD33, CD7, CD84, CEP83, CPNE3, CSTF1, FAM163A, FUBP1, GATA3, OPLAH, PRB1, PRKACA, PYGL, SLC25A14, SOCS2, TRAPPC11, ZNF586
